Gene set: LJP006 SKBR3 3H-PF-562271-1.11
Species: Homo sapiens
Database: Enrichr library LINCS L1000 Chem Pert
Set type: genes differentially expressed after treatment with a drug or compound
Resource: https://clue.io/

Up-regulated or higher (44):
- AKAP8 (A-kinase anchoring protein 8)
- ALCAM (activated leukocyte cell adhesion molecule)
- APLP2 (amyloid beta precursor like protein 2)
- AREG (amphiregulin)
- ATF3 (activating transcription factor 3)
- CD9 (CD9 molecule)
- CXADR (CXADR cell adhesion molecule)
- CXCL8 (C-X-C motif chemokine ligand 8)
- EMP1 (epithelial membrane protein 1)
- EMP3 (epithelial membrane protein 3 (MAM blood group))
- EPHB2 (EPH receptor B2)
- FASTKD5 (FASTK mitochondrial RNA regulator 5)
- IGFBP7 (insulin like growth factor binding protein 7)
- KLF10 (KLF transcription factor 10)
- LDLR (low density lipoprotein receptor)
- MAGEA3 (MAGE family member A3)
- MAGEA6 (MAGE family member A6)
- MAOA (monoamine oxidase A)
- MAOB (monoamine oxidase B)
- MIR22HG (MIR22 host gene)
- MLEC (malectin)
- MLF1 (myeloid leukemia factor 1)
- MT1E (metallothionein 1E)
- NAT1 (N-acetyltransferase 1)
- NFIL3 (nuclear factor, interleukin 3 regulated)
- NR4A3 (nuclear receptor subfamily 4 group A member 3)
- NRIP1 (nuclear receptor interacting protein 1)
- PLOD2 (procollagen-lysine,2-oxoglutarate 5-dioxygenase 2)
- PTGER4 (prostaglandin E receptor 4)
- PTHLH (parathyroid hormone like hormone)
- RPS4Y1 (ribosomal protein S4 Y-linked 1)
- SCGB1D2 (secretoglobin family 1D member 2)
- SCGB2A2 (secretoglobin family 2A member 2)
- SFTPB (surfactant protein B)
- SH3BGRL (SH3 domain binding glutamate rich protein like)
- SLC1A1 (solute carrier family 1 member 1)
- SPARC (secreted protein acidic and cysteine rich)
- SPINK2 (serine peptidase inhibitor Kazal type 2)
- TFAP2B (transcription factor AP-2 beta)
- TFF1 (trefoil factor 1)
- TFF3 (trefoil factor 3)
- TICAM1 (TIR domain containing adaptor molecule 1)
- TIPARP (TCDD inducible poly(ADP-ribose) polymerase)
- VIM (vimentin)

Down-regulated or lower (38):
AURKB, RAB31, SFRP4, OLFML2B, CXCL12, NR2F1, AQP3, FABP7, PTGIS, CRISP3, TARP, GARRE1, ZIC1, S100A9, SYNE3, LITAF, TRIM29, EIF5, GABRP, AURKA, SULF1, LCN2, GPM6B, CEMIP, DEPP1,
DHRS2, CCNF, TBC1D31, PSCA, CLU, CENPA, HES1, TRD, BGN, NKG7, CD93, COL2A1, ACTG2
